Organism: Homo sapiens
Source: Enrichr library LINCS L1000 Chem Pert
Set type: genes differentially expressed after treatment with a drug or compound
Resource: https://clue.io/

Up-regulated or higher (106):
MAP3K4, LIMCH1, AOC3, ALAS1, NAXD, NR2F6, HSPH1, IFI44L, CCDC59, ZNF586, GHR, AKR1C3, ZNF451, KIF18B, DSG2, TGFB2, ERG, CMAS, EXOG, USP22, ITGB3, HTR5A, GOLGA1, FBXO24, APOE,
CNOT3, CCNA2, ITSN1, AKR1C2, CRH, RETREG2, PMPCA, PRCP, FBXL12, KCNAB1, BAP1, IGHM, AURKA, NR0B1, CACNB2, APBA1, C11orf71, CD8B, MELK, HERC6, CORO1A, KIRREL1, NPAS1, CYP2E1, SDHAF3,
ZSCAN32, CLEC1B, GAPDH, CUL4A, CALCRL, DNMT3L, OPRL1, COLGALT2, STK10, AOX1, GNAI3, PLPBP, REX1BD, CASQ2, GULP1, FBXO42, ANKRA2, NPAS2, PTK2B, PYY, CHRDL1, ARHGEF18, TCP10L3, IL16, CCNA1,
COL18A1, NR3C1, GNB5, ZNF512B, GRM1, DR1, EMG1, GADD45A, ST3GAL6, COPS7B, DHRS12, H2AX, ALDOA, PLS1, MAPK9, CAPN9, LAMA3, PNLIPRP2, TAF9B, ETV2, MCOLN1, ITPK1, DST, CCDC144A, KAZN,
NR0B2, ALDH7A1, ALDH9A1, DNAH3, ELK1, CLEC2B

Down-regulated or lower (56):
ABL2, ACTR2, ADAM12, ADRB3, ALX3, AMACR, ARHGAP25, ASGR1, ATP5PO, BAHCC1, BBIP1, BHLHE40, CASP3, CCDC88A, CDHR1, CDK5RAP3, CDV3, CEP104, CHD3, CISD1, COL4A6, CSPG5, CYP2A7P1, DDX3X, DMAC2L,
EIF4A1, FAM149B1, FBN1, FHL2, FOXO1, GNPDA1, HLA-DMA, IL4R, JMJD6, KBTBD2, LINC01565, LPGAT1, MAPKAPK2, METRN, NUS1P3, NUSAP1, PCM1, PRR15L, PTPN1, PTPRK, RECK, RFX5, RUVBL1, SH3BP5, TFDP1,
TMCO1, TNPO2, TUBB6, UBE2L6, WDR83OS, ZNF821

Set: CPC020 A375 6H-vorinostat-10.0
